# cdk/crk-inhibitor

Organism: Homo sapiens
Source: Harmonizome dataset LINCS L1000 CMAP Chemical Perturbation Consensus Signatures
Set type: small molecule perturbation
Association: gene-small molecule associations by differential expression of gene following small molecule perturbation
Measurement: gene expression by L1000 assay

Increased expression (20):
- EGR1 (early growth response 1)
- NTS (neurotensin)
- BTG2 (BTG anti-proliferation factor 2)
- LAMP3 (lysosome associated membrane protein 3)
- CD68 (CD68 molecule)
- TFDP2 (transcription factor Dp-2)
- ADAMTS13 (ADAM metallopeptidase with thrombospondin type 1 motif 13)
- HEXA (hexosaminidase subunit alpha)
- PRSS21 (serine protease 21)
- TBX2 (T-box transcription factor 2)
- MSH3 (mutS homolog 3)
- GADD45B (growth arrest and DNA damage inducible beta)
- PROP1 (PROP paired-like homeobox 1)
- DDOST (dolichyl-diphosphooligosaccharide--protein glycosyltransferase non-catalytic subunit)
- FGF23 (fibroblast growth factor 23)
- HIGD1B (HIG1 hypoxia inducible domain family member 1B)
- HFE (homeostatic iron regulator)
- FOS (Fos proto-oncogene, AP-1 transcription factor subunit)
- ADAM9 (ADAM metallopeptidase domain 9)
- NR4A1 (nuclear receptor subfamily 4 group A member 1)

Decreased expression (35):
TTC4, CHERP, CANT1, NGDN, EIF4ENIF1, AKAP8, WDR82, DUSP7, MPHOSPH10, TMEM11, AAR2, SERTAD2, LIPG, RNMT, ATP1B1, TAF4, SEC24B, SS18L1, METTL13, AMD1, YTHDF1, SLC25A44, TBP, GEMIN4, RAE1,
TNFRSF10B, TSPYL4, PLIN4, SPATA2, HOXA10, WDR59, MTHFSD, TIPARP, YTHDC1, ABCF3
